Set: Ubiquitinated Soluble Proteins In The Brains Of Q175 Mice PMID31138642
Species: Mus musculus
Database: Enrichr library HDSigDB Mouse 2021
Study: PMID:31138642
Set type: gene signatures collected for Huntington's disease research
Resource: https://www.hdinhd.org/

Genes (199):
Mief2, Pld3, Plxna1, Syt1, Fis1, Npepps, Slc12a2, Usp25, Rgs20, Ppm1b, Atp8a1, Kif1a, Rdh14, Slc16a1, Map4, Tpp2, Ncam2, Sfr1, Anxa2, Cnrip1, Akap12, Pafah1b1, Tmem87a, Itpr1, Ppt1,
Arl8a, Slc4a4, Dnajb2, Pcnx4, Gjc3, Syt5, Nedd4l, Clcn6, Faah, Slc39a10, Stam, Calm3, Atp9a, Pfkp, Pacsin1, Gnao1, Ccdc50, Dennd5b, Aco1, Pde2a, Sptan1, Ddi2, Mllt11, Dnaja2, Pfkm,
Ncam1, Tom1l2, Cnnm2, Fasn, Tubb2a, Ermn, Cask, Ldha, Acsl6, Basp1, Ptprg, Neurl4, Rpl17, Atp2b1, Psap, Rnf141, Wdr48, Dpysl3, Scn2b, Map2, Slc1a2, Pgk1, Itm2b, Ltn1, Cnnm3,
Stxbp1, Sqstm1, Ywhae, Atp2b4, Slc8a1, Gdi2, Flt1, Scn8a, Nap1l4, Map1b, Acvr1b, Cacna1e, Thop1, Wdr1, Syt2, Cmpk1, Zdhhc8, Plscr1, Palm, Csf1r, Mvb12b, Napa, Actr2, Mib1, Uba2,
Acsbg1, Sf3b3, Htt, Abca3, Hint1, Tgfbrap1, Stx7, Atp2b2, Atp6v1a, Vat1, Gnas, Rabac1, Usp9x, Camk2b, Kcnj16, Rbbp7, Atp6v0a1, Ank2, Faf1, Gja1, Psd3, Scg2, Rad23b, Golga7b, Plxnc1,
Flot2, Impdh1, Cct8, Rpsa, Peg3, Septin4, Rps3, Psmc2, Aak1, Itch, Slc8a2, Fundc2, Tcaf1, Ywhaz, Psmd3, Ube2o, Vcp, Cacna1b, Usp33, Abcf3, Slc7a14, Slc6a1, Ube2e1, Psme2, Actr1a,
Gap43, Sphkap, Hspa8, Psmd2, Gnaq, Dag1, Ube4b, Nampt, Plppr4, Rgs19, Cltc, Syngr3, Cbx3, Eps15l1, Diablo, Hsdl1, Clic4, Epb41l2, Atp1b2, Ap3b2, Dnaja1, Psmd4, Prkar2a, Mtcl3, Kif5c,
Tbcb, Mppe1, Eif4a2, Slc9a7, Synj1, Marchf8, Tmx3, Marcks, Eef1b2, Abca5, Srsf3, Ddhd2, Pabpc1, Cct6a, Wwp1, Ubqln2, Usp5, Mink1, Celf4, Kcnh5, Epb41l1, Nmnat2, Fcer1g, Hsbp1
